Organism: Homo sapiens
Source: Enrichr library RummaGEO DrugPerturbations 2025
Set type: genes differentially expressed after treatment with a drug or compound
Resource: https://rummageo.com/

Up-regulated or higher (998):
A2M, AADACL3, ABCC3, ABCC4, ABHD4, ABLIM1, ABTB1, ACD, ACKR3, ACSS1, ACSS3, ACTBL2, ACVR1, ACVR2A, ACVR2B, ADAM19, ADAM22, ADAM23, ADAMTS15, ADAMTS16, ADAMTS17, ADGRA3, ADGRF1, ADGRG2, ADM,
ADPRHL1, ADRA2A, AFDN, AGO4, AGPAT4, AGTR1, AHNAK, AHNAK2, AK5, AK7, AKAP13, AKT3, ALDH1A3, ALDH3A1, ALDH3B1, ALDH7A1, ALOX5, ALPP, ANK2, ANKH, ANKRD1, ANKRD10, ANKRD13A, ANKRD30A, ANO2,
ANOS1, ANTXR1, ANTXR2, ANXA4, AOC1, APBB2, APCDD1, APLF, APLN, APOLD1, APP, ARB2A, ARFGEF3, ARHGAP29, ARHGAP9, ARHGEF28, ARID5B, ARL15, ARMCX1, ARMCX3, ARNT2, ATOSA, ATP10D, ATP11A, ATP2B4,
ATP9A, ATXN7L1, B2M, B4GALNT2, BACE2, BAIAP3, BAMBI, BASP1, BBS9, BBX, BCAS1, BCAS3, BCAT1, BCL11A, BCL6, BEND7, BEST1, BEX3, BFSP1, BHLHE41, BMF, BMP4, BMP6, BMPR2, BPGM,
BPNT1, BRD8, BTBD8, BTG1, BTG2, BTN3A2, BTN3A3, C14orf132, C1D, C1QL2, C20orf96, C2CD4A, CABLES1, CADPS2, CALB1, CALB2, CALCOCO1, CALHM5, CAMK2N1, CAMK4, CAPN13, CARD6, CASP4, CAV1, CCBE1,
CCDC169-SOHLH2, CCDC71L, CCDC80, CCN2, CCN3, CCNB1IP1, CCNDBP1, CCNG2, CCR9, CD109, CD177, CD22, CD44, CD55, CD59, CD83, CDA, CDH2, CDH5, CDIN1, CDK14, CDKL5, CDKN2B, CDNF, CDON,
CDYL2, CEACAM1, CEMIP2, CEP126, CFAP206, CFAP43, CFH, CGNL1, CHCHD7, CHD6, CHGA, CHMP1B, CHN1, CHST10, CHST2, CHST9, CITED2, CLDN1, CLDN11, CLEC1B, CLIC5, CLIP4, CLSTN2, CLU, CMYA5,
CNKSR3, CNOT6L, CNTNAP2, CNTNAP4, COCH, COL12A1, COL22A1, COL25A1, COL4A1, COL4A2, COL4A4, COL5A3, COMMD3-BMI1, CP, CPA4, CPEB4, CPED1, CPNE8, CPPED1, CPVL, CRACD, CREB5, CREBRF, CRIM1, CRTAC1,
CSF1, CSF1R, CSGALNACT1, CSNK2A2, CTDSPL, CTNNAL1, CTSF, CTSH, CTSL, CTSO, CTSV, CUEDC1, CUL4B, CUX1, CXCR4, CXXC1, CYB5D2, CYBRD1, CYP1A1, CYP2S1, CYP2U1, CYP4X1, CYP4Z1, CYTH3, DAAM1,
DAB2, DAPK1, DCHS2, DEFB1, DENND2C, DEPP1, DHFR2, DHRS3, DHRS7, DHX34, DISC1, DKK1, DLC1, DLL1, DLX5, DMBT1, DMGDH, DNAAF11, DNAJB4, DNAJC6, DNER, DOCK4, DOCK8, DOCK9, DPPA2,
DPYD, DPYSL3, DPYSL5, DSC3, DSE, DST, DUSP28, DUSP5, DUSP6, DYNC2H1, ECHDC1, EDIL3, EFNA1, EFNA5, EFNB2, EGF, EGFR, EIF4B, EIF4E3, ELOVL2, EML1, EMP1, ENPEP, ENPP1, EPG5,
EPHA4, EPHB6, EPHX4, EPS15, ERBB3, ERCC5, ERG, ERP27, ESX1, ETS1, ETS2, ETV1, ETV5, EXOC1, EXT1, F2R, F8, FAM107B, FAM171A1, FAM3C, FARP1, FAT3, FAT4, FBN1, FBXL4,
FBXL7, FBXO32, FEZF1, FGD3, FGF1, FGFR2, FGGY, FHL2, FLCN, FLG, FMN2, FMNL2, FMNL3, FMO4, FMO5, FN1, FNDC4, FNIP2, FOLH1, FOSL2, FOXC1, FOXN3, FOXO1, FOXO3, FOXP1,
FRAS1, FRMD3, FRMPD4, FRY, FST, FTH1, FTL, FXYD6-FXYD2, FYB1, FYN, FZD4, FZD5, FZD7, GAB3, GABARAPL1, GAD1, GAGE12F, GAGE12G, GALM, GALNT14, GAS1, GASK1B, GATA3, GBP2, GBP4,
GDA, GDPD5, GFY, GJA1, GLCCI1, GLI3, GLRX, GLUL, GNAZ, GNG11, GNG7, GPC4, GPNMB, GPR137B, GPR155, GPR63, GPRC5A, GRAMD1C, GRB7, GSDME, GSTA4, GSTM3, GULP1, HBE1, HBP1,
HCAR1, HDAC9, HDGFL3, HECA, HEG1, HEPH, HERPUD1, HEXA, HEY2, HHAT, HLA-B, HLA-C, HLA-DPA1, HLA-DRA, HLA-DRB1, HLA-DRB4, HLA-E, HLA-F, HMCN1, HMGA2, HPGD, HRK, HS3ST3B1, HS6ST3, HSD17B11,
HSPA12A, HSPB8, HTR1D, HTR3A, HTRA1, ICAM1, IDS, IFI16, IFI27L2, IFIT2, IFIT3, IFNGR2, IFT46, IFTAP, IGBP1, IGF1R, IL10RB, IL15, IL18, IL18R1, IL1R1, IL6R, IL6ST, IL7R, INHBA,
INPP4B, INSIG2, INSR, IQGAP2, IRF6, IRS2, IRS4, ITGA2, ITGA3, ITGA4, ITGB3, ITGB4, ITGB5, ITPRID1, ITPRID2, IVL, JAK1, JAZF1, JHY, KALRN, KANK1, KBTBD11, KBTBD3, KCNAB1, KCNB1,
KCNH8, KCNK1, KCNMB4, KCNQ1, KCNS3, KCNT2, KDM7A, KHDRBS3, KIAA0040, KIAA0513, KIAA1217, KIAA1549L, KIAA1671, KIF1A, KIF26B, KIF6, KIZ, KL, KLF4, KLF7, KLHL24, KLHL29, KLHL38, KMO, L1CAM,
L3MBTL3, LAMB3, LAMC2, LARP6, LCA5, LCN2, LDLRAD4, LEMD1, LEPROT, LETM2, LETMD1, LGALS8, LIMA1, LIMCH1, LIMK2, LIMS2, LIPG, LIPH, LMO2, LMOD2, LNPEP, LONRF1, LPIN1, LPIN2, LPL,
LRAT, LRATD2, LRCH1, LRCH2, LRRC23, LRRIQ3, LTBP3, LUM, LYPD1, LYST, LZTFL1, LZTS1, MACF1, MACROD2, MAF, MAG, MAGED1, MAML2, MAN1A1, MAP1B, MAP2K6, MAP4K4, MARCHF3, MARCHF8, MARF1,
MAST4, MBNL2, MCC, MCOLN3, MCTP1, MECOM, MEF2C, MEGF10, MEIS1, MEIS2, MEIS3, MGAM2, MGP, MITF, MKX, MLF1, MLLT3, MLPH, MMP1, MMP12, MMP13, MMP3, MN1, MON1B, MOXD1,
MPP7, MPZ, MRAP2, MRC1, MS4A15, MSI2, MSMB, MSRB3, MT2A, MTMR10, MTURN, MTUS1, MUC15, MUC20, MXI1, MXRA7, MYCBP2, MYCN, MYEF2, MYO10, MYO16, MYOM1, MYPN, MYZAP, N4BP2L1,
NANOS3, NATD1, NAV2, NBR1, NCAM1, NCOA7, NCR3LG1, NDRG4, NECAB1, NEDD4L, NEDD9, NEK9, NEO1, NFATC1, NIBAN1, NKX2-1, NLRP7, NMNAT2, NMT2, NNMT, NOA1, NOS1AP, NPAS2, NPC2, NR1D2,
NR2F2, NR3C1, NR3C2, NRN1, NT5DC4, NT5E, NTN4, NUAK1, NXF3, OGA, OGDHL, OLFM4, OLFML2A, OLFML3, OPN3, OPTN, OR7C1, OSBPL10, OSBPL3, OSBPL6, OSBPL9, OTUD1, OTULINL, P3H2, PABPC3,
PAEP, PAMR1, PANX2, PARP4, PASD1, PBXIP1, PCDH20, PCDH7, PCDHA3, PCDHAC1, PCDHB10, PCDHB8, PCDHB9, PCGF5, PCMTD2, PCNX1, PDE1A, PDE4D, PDE5A, PDE6A, PDE7B, PDE8B, PDGFRA, PDHX, PDK4,
PDZD2, PDZRN3, PELI2, PERP, PFKFB3, PGF, PGM5, PHLDB2, PHYHIP, PICALM, PID1, PIEZO2, PIK3IP1, PINK1, PIP4K2A, PIP5K1B, PITRM1, PITX2, PKD1L2, PKHD1, PLA2G4A, PLA2G7, PLAAT3, PLAG1, PLCB1,
PLEKHA5, PLEKHG1, PLEKHM3, PLPP3, PLPP6, PLPPR4, PLSCR4, PLXDC2, PNLIPRP3, PNMA2, PNRC1, PODXL, POPDC1, POPDC3, POU2F3, POU6F2, PPARGC1A, PPFIBP2, PPM1H, PPM1K, PPP1R14C, PPP2R2C, PRDM1, PRDM6, PRG2,
PRIMA1, PRKCQ, PRKCSH, PROS1, PROX1, PRR15, PRRG1, PRSS23, PRSS33, PRUNE2, PSD3, PSG4, PSG5, PSG8, PSG9, PSORS1C1, PSTPIP2, PTGES, PTPN14, PTPRE, PTPRG, PTPRJ, PTPRR, PXDC1, PXYLP1,
QPCT, RAB31, RAB3IL1, RADX, RAG1, RAI2, RASAL2, RASD2, RASGRF1, RASL11A, RASSF3, RASSF6, RBMS2, RBP1, RBP3, RCAN2, RELN, REPS2, RETREG1, RFPL4AL1, RGCC, RGS5, RHOBTB1, RHOBTB3, RHOU,
RICTOR, RIN2, RNF128, RNF144A, RNF152, RNF157, RNF213, RNF217, RNF39, RPS6KA2, RRAGC, RRAGD, RSPO3, RTP4, RUNDC3B, RUNX2, RYR2, S100A7A, S100P, S1PR1, SAMD4A, SAP30L, SASH1, SATB1, SATB2,
SAV1, SBF2, SC5D, SCGB2A2, SCN3B, SCRN1, SDCBP, SDR16C5, SEL1L3, SEMA6A, SEMA6C, SEPTIN3, SERINC5, SERPINA1, SERPINA3, SERPINB1, SERPINE1, SERPINE2, SERPING1, SERTAD4, SESTD1, SFMBT2, SFRP1, SGK1, SGMS1,
SGPP2, SH3BGRL, SH3BGRL2, SH3BP4, SH3GL2, SH3YL1, SHISA2, SHROOM2, SIAE, SIM1, SIRPA, SLC12A6, SLC14A1, SLC22A23, SLC27A6, SLC29A3, SLC2A12, SLC2A13, SLC31A2, SLC35E2B, SLC38A1, SLC38A2, SLC39A2, SLC43A1, SLC52A3,
SLC5A3, SLC6A12, SLC6A20, SLC9A2, SLC9A4, SLC9A9, SLFN5, SLITRK6, SLTM, SMAD3, SMIM29, SMYD3, SNCA, SORBS1, SORBS2, SORL1, SP100, SP8, SPA17, SPAG17, SPANXA2, SPANXB1, SPATS2L, SPIRE1, SPMIP4,
SPOCK1, SPRED2, SPRING1, SPRY1, SPTLC2, SRGAP2, SRPX, SRPX2, SSPN, SSX1, ST6GAL1, ST6GALNAC2, STAG3, STARD13, STARD3NL, STEAP3, STON1, STON2, STS, STX3, STX7, SUSD6, SVIL, SYBU, SYNE2,
SYT12, SYT13, SYT14, SYTL5, TACC1, TANC2, TBC1D14, TBC1D8B, TBL1X, TBX3, TCEAL8, TCEAL9, TCHH, TCHHL1, TCN1, TENM3, TES, TESK2, TFPI2, TG, TGFBI, TGFBR3, TGIF1, TGM3, THG1L,
THSD4, TIAM2, TIMP2, TINCR, TIPARP, TLR1, TLR3, TLR4, TMC1, TMC5, TMEM178B, TMEM200C, TMEM266, TMEM45B, TMEM86A, TMOD2, TMPRSS11E, TMPRSS2, TMPRSS3, TNFRSF11A, TNFRSF19, TNFRSF21, TNFSF10, TNFSF15, TNIK,
TNRC6C, TP53INP1, TPPP, TRAK1, TRANK1, TRIB2, TRIM36, TRPC4, TRPC7, TSC1, TSHZ2, TSPAN2, TSPAN5, TSPAN6, TTC21A, TUBA1A, TUBB2B, TWIST1, UBASH3B, UBE2B, UBE2E2, UBE2H, UBR2, UGCG, ULBP1,
USP17L2, UST, VCAN, VCX3A, VEPH1, VEZF1, VIM, VNN1, VPS13D, VWA5A, WASF3, WASHC2A, WDFY4, WDR19, WDR72, WFDC2, WIPF3, WIPI1, WNT5A, WNT5B, WWC2, XYLT1, YPEL1, YPEL2, YPEL3,
YPEL5, ZBTB18, ZBTB20, ZBTB38, ZBTB44, ZDBF2, ZDHHC2, ZFHX3, ZKSCAN8, ZNF292, ZNF33B, ZNF345, ZNF365, ZNF367, ZNF391, ZNF462, ZNF521, ZNF610, ZNF618, ZNF697, ZNF704, ZNF836, ZSCAN4

Down-regulated or lower (1121):
TFAP2E, SLC35B1, ABCE1, PSPH, PTPN11, LSM2, C1orf174, SPTSSB, POLE3, MRPL1, RCSD1, HLF, MRM2, KRT38, SPC24, SRRM5, TIMM8A, DPH2, TXNL4A, SUSD2, RAD23B, SRSF2, FKBP3, SMARCA4, ID3,
MTCH2, KLRG2, DKC1, DYNLL1, NIP7, WRNIP1, GOT2, SMIM10L1, F12, HNRNPK, GLMN, RNPS1, PRKCA, NDUFAF4, ADISSP, MRPS7, SCLY, PRNP, ATP5PF, SYNGR2, TMEM45A, MAPK1IP1L, PSMA6, UQCRFS1, SFPQ,
DPM2, PDHB, NDUFA6, C1orf122, JPT1, LDLR, MTARC1, RHAG, TMX2, B3GALNT1, CNOT9, EXOSC7, TYMS, SLC30A5, UQCRH, NRM, CKS1B, CDC25A, USB1, HYLS1, GINS2, COX20, ZNHIT6, VIPR1, DDX5,
NCLN, MYCBP, DPEP2, ST8SIA1, TIMM23, EMC8, PIAS3, HSD17B10, CMC2, SRSF7, SNRPE, PRORP, SNRPD3, PPP1R1B, CHCHD3, NOM1, KLHDC4, AVEN, PRELID1, CLSPN, POLR3G, IRX6, TPI1, MIS18A, SLC27A4,
SUMO1, POGLUT3, UTP4, HNRNPD, TMEM177, PKM, BCL3, RTN4IP1, P4HA1, DSCC1, KRT5, E2F2, KPNA2, UCP2, FGFBP1, ZNF274, HAUS8, HSP90AB1, SAPCD2, CKAP4, CRYBG2, SLC35F2, TIMM29, ACLY, PNN,
RMND5B, CENPK, TMED2, TRIM24, PLXND1, E2F3, ATP2A2, RTRAF, RRM2, DHX33, ANKRD39, MTA2, CS, GJA5, XBP1, EIF2S1, RDH13, MRPL47, VEGFA, CDC42EP4, ATP5F1C, LCMT2, WDR43, RAN, ZNG1C,
RHNO1, NUDT5, NHP2, IRX3, PRPF31, POLR2I, RAB5IF, POLR2C, PSMC3, SLC25A21, IL27RA, SH3BP1, VCP, EPN3, SFXN4, WDR4, NAA10, MYBL2, FAM120A, MRPS10, TENT5A, C11orf98, SDF2L1, NCCRP1, RBM28,
SAR1B, PSMG1, STAC2, ZNF207, MAPK9, PIGW, BRIX1, NUDC, PIGM, HSPA4, PYCR1, PAK1IP1, COQ2, MRPL12, GPT2, VDAC3, EXOSC3, BRCC3, CCNF, ANPEP, THRSP, IGFBP2, S100A2, MRGBP, SRPRB,
PLPPR2, MZT1, ABCB6, SP6, NOL12, CYP26B1, RBM8A, MRPS26, DCTPP1, PLK2, RAB1A, RAP1GDS1, NOLC1, MTHFD1, SLC2A4RG, PGAM4, SLC31A1, PVR, TIPIN, COPS6, CPSF4, SLC23A1, HMBS, RNASEH2C, PIR,
MPHOSPH6, CCT3, CHLSN, SET, IMMT, POP5, MCM4, RRN3, PDIA4, CDK2AP1, TLCD1, PIGU, MCTS1, SNRPA1, ALG3, CDCA7, GGCT, LRR1, CDCA5, PITX1, PSMA7, SLC7A2, TSLIG3A, ZNF593, KMT5A,
PSMA4, ERVK3-1, CAPZA1, CCDC43, CLPB, SHMT1, DDX56, PIK3R1, SIGMAR1, EMC6, CBX1, MTHFD2, LMNB1, DLX1, SLC25A11, DNAJC9, BZW1, ENC1, EIF3I, BUB1B-PAK6, SRSF5, CLMB, AUNIP, FOXRED1, MUCL1,
LYAR, MED8, RPL7L1, SLC19A1, PSAT1, MRI1, TELO2, EIF4A1, TLE3, GTPBP4, MAPRE1, BTN3A3, KIFC1, EED, NCBP2AS2, NUTF2, NDUFS6, PARK7, FANCA, AFG2A, SEC61B, RUSC1, ATPAF1, HNRNPAB, MCM8,
KRT16, PGAM5, EFHD1, PPIB, DNAJB6, PSMD6, POLR3K, CORO1C, LOC112694756, SUMO2, BOP1, PSRC1, RBM3, C1QBP, UQCRC2, RPF2, CCDC160, AP1S3, APEX2, FDFT1, DLGAP3, XXYLT1, SERP1, TARDBP, MFSD2A,
CRIP2, MEST, ANXA7, CCNE2, TUBA1B, PRDX1, NUP85, UNC5B, RSL1D1, SNRPD2, PMPCA, MED31, UBE2N, NDUFS5, PAICS, CIAO2A, RRP7A, NPM3, TIMM10, HSPA9, TFCP2L1, ELOC, VTA1, NDUFV2, RTN4,
TRIM14, VMA21, SOAT2, PSMC4, ENAH, ATAD3A, PCDHB11, ANP32A, MCRIP2, RANBP1, ZMPSTE24, NOP58, IFRD2, ZNHIT2, RPP40, GLRX3, PSMC5, PRDX3, LTV1, LSM6, UBE2S, CKMT1B, SULT2B1, TACO1, GPATCH4,
FHOD1, POLR2H, RAD54L, MBOAT2, CYB5A, GATD3, MRPL40, MRPL18, CDKN2D, PTPMT1, PSMB2, GRWD1, ELOA, DHFR, RBM17, DHX9, WDR76, EEF1AKMT4, BCCIP, SLBP, DPF1, RELT, PEX13, FASTKD4, SRSF10,
SLC27A3, CLCC1, UBE2T, LSM10, DNLZ, SLC25A22, AKT1, TSPAN13, CEP43, NDUFB8, OXCT1, FKBP4, GSE1, PLEKHH3, TDG, DNAJA1, SRSF3, BAZ1B, ARL16, YWHAE, PHLDA2, EMP2, ACTR2, HDAC1, TXNDC17,
PSMD11, RUVBL1, PTCD3, LSM3, HRAS, POLR2D, SRRT, MRPL37, KCMF1, WDR5, TCOF1, DFFA, TRMT2B, ATG4D, DNMT1, DNAJC5, ANO1, ID2, YWHAQ, MED6, UBL4A, KCTD14, ATP5MG, PFN1, ZWINT,
EIF2B3, NME1, PRKAR1B, NDUFB9, SNRNP25, ALG14, PDCD11, PKMYT1, ANAPC7, H2AZ1, ATP5MC1, SPRYD7, KIF22, TFG, LAMA4, BNIP3, FEN1, PSMA3, HSD17B4, TUBG1, MRPS15, NPR2, MRPL41, APOO, TTLL12,
PSMD1, CASP14, TMEM165, SUB1, TUBB, SRSF1, TRABD, MAP2K1, MRPL30, PSMD8, SSRP1, PRDX2, NAP1L4, SNRPF, EXOSC5, MRPL21, EIF5AL1, C9orf152, MRPL15, SLC43A3, CDC45, CITED4, COQ3, DHRS2, SLC12A3,
KBTBD6, RHOV, COX7B, IMP4, LUC7L2, CDCA3, TCF19, PGRMC1, MIX23, UROS, MRPL42, GNL3, RMDN3, PPP1R7, PICK1, MRPL58, SLCO4A1, CTPS1, GPD2, FLVCR1, PSMC1, PGP, UTP11, MDH1, NME2,
MRPS5, HES4, POLR3H, SEC11A, NPNT, CHEK1, HNRNPA3, TFAM, SAMD1, COA7, PPIF, PLEKHJ1, PDPK1, UHRF1, TSEN34, TEX30, TRAPPC4, CNIH2, TPM3, PUM3, MRPS11, SLC25A4, CSTF3, PHKG2, RNASEH1,
KRT14, E2F1, CHAF1A, PNPT1, GNPDA1, VWA1, ATP5IF1, DEGS1, WARS1, SCAF4, ACTR6, RRP36, RBM6, UBE2K, TENT5B, GRPEL1, BORCS8, CCDC86, TMEM138, NCOA3, CLCA2, DDX39A, UTP3, DAZAP1, GTPBP3,
ELAVL1, RSU1, DENR, MEMO1, MRPL9, MRPL38, DPP9, HDAC8, LSM12, IRX5, SLC25A33, PSMB1, SLC45A3, TOMM34, LUC7L, ACOT7, PPRC1, PPIA, HADHB, MAGEA6, EVA1A, PPP2R1B, CCDC138, ELOVL5, DDA1,
MREG, HMGB3, SKA2, MACROH2A1, RAB3D, RABEP2, PCCB, SOD2, RBFA, MRPL48, PHAX, UNG, NXPH4, CCDC137, NDUFAB1, ATP6V1B1, TCERG1, SEC63, TIMM44, FA2H, ORMDL1, EIF3K, ORC6, TOR3A, HNRNPDL,
ASPH, HGD, NOP2, SSR1, STIP1, MRPL39, AIFM1, SYT12, TMCO1, SDHB, PAK4, NT5DC2, TSR1, HGH1, TP53RK, RBX1, VPS72, ZMYND19, PTGES3, BCL7C, PPP6C, ZIC5, LETM1, MPDU1, BYSL,
KPNB1, HOOK2, SPDEF, PSIP1, CHPT1, MAPK12, NDUFB10, DYNLT1, SYNCRIP, TMEM14B, EWSR1, KRT10, PRMT1, RFC5, EARS2, PDCD2L, BCLAF1, ECHS1, SNRPB, PSME2, MRPL19, FASN, TIMM21, SCD, RUNX3,
TMLHE, AKR1B10, WDR3, SERBP1, PCBP1, AP2S1, CLDN8, HSBP1, FOXA1, NXT1, CCT5, SAC3D1, CKMT1A, UFD1, ARPC1A, DNAJC8, PCMT1, CAPZB, PLCXD1, BID, CENPV, ARHGAP40, IDI1, FPGS, PSMD7,
METTL1, USP14, KLF16, TRAP1, TFDP1, MRPS23, C19orf47, EIF6, POLR2G, GTF3C6, EBNA1BP2, H3-3B, BAG2, FBXO22, TGFB3, NCBP2, HSPD1, ADCY6, DPM1, MRPL3, RAP2C, EXOSC9, SANBR, CALR, SQLE,
NOP56, SRP19, MTFP1, PRPS1L1, MCCC2, DLAT, INIP, PCSK7, PSMG4, GSPT1, TIMM22, NREP, CAPN15, ABHD11, GAPDH, FGF13, MRPS18C, AKTIP, TMEM70, AKIRIN1, CDC6, PTCHD1, DNM1L, DDX46, CRABP2,
ZFP42, MISP3, SLC25A5, HSD11B2, IGFL4, TTC13, FAM111B, TRIB3, CDC123, CA9, CALM1, P2RX5, KLC3, MFSD12, SLC25A15, HMGCS1, MAGEB4, PPIH, CYCS, SH3GL1, SSBP1, KRT9, TAF13, MAGI3, SRSF4,
JMJD6, EIF1AX, RBPMS2, ZBTB7C, MYBBP1A, PDXP, SOSTDC1, PUS7, HARS1, MYC, SLC25A19, ICAM3, TC2N, SAR1A, ALG8, AARSD1, CD24, RAP2B, RIOX1, TIMM50, SUSD4, NABP2, PCNA, FARSB, PARP1,
PSMG3, PSMD14, PGK1, U2AF2, MRPL14, TUFM, MCM3, RNASEH2A, MYO19, CCT6A, CCNE1, MUC5B, MAGT1, EIF2B1, TOMM40, IDH2, RFC3, YRDC, ALDH1A1, NSUN2, OR11A1, RBBP4, COA4, DESI2, CDK5,
ATP5PO, AARD, DHTKD1, MRPL49, MCM5, NDUFS8, TRA2B, GMNN, CHAC2, BUD31, GMPPB, LRP8, SEH1L, MRPS16, VTI1A, ATG4B, BAZ1A, GREP1, UBE2F, FUCA2, AZGP1, CMSS1, SLC25A35, ANKRD16, LSM1,
CISD3, ABCF2, PSMD12, LRRC59, NANS, ASCC2, PSMB3, HMGN1, ARPC5L, MRPS35, RSRC2, ENOSF1, CHEK2, HSPE1, FUBP1, SRRM1, MTRFR, MCM10, GCAT, MRPL16, SLC25A10, MRPL35, HAUS7, FOXI1, KIFBP,
MIMS1, TRIAP1, DNAJC7, HNRNPR, GINS1, TOMM70, PTRH2, SRSF9, IL22RA2, DDX24, RIOK1, SDHD, HRNR, EMC1, ANKRD54, RDH11, NDUFA13, HNRNPH3, H2AZ2, PRADC1, TNS2, VSNL1, NUP93, BOLA3, EIF3J,
HNRNPL, SNRNP70, CKB, UBE2L3, DHRS11, EPS15L1, VCL, ACOT13, MPC2, HNRNPU, DNAJC17, RTN3, RPE, NOL7, UBE2D2, GNG5, GNPNAT1, CFAP20, CBFB, CHCHD10, RAD54B, NQO1, PPY, PTBP1, PRDX5,
ATP5F1B, C6orf136, GALE, GRTP1, UBE2G2, SUPV3L1, RABIF, ARF6, TOMM5, SF3A3, BRI3BP, CDCA8, ALYREF, EEF1E1, TRMU, MRPL17, SNU13, MTFR1, CSTF2, GFOD1, RTKN, HMGN2, PTGES2, TIMM8B, DUSP4,
ZBTB2, NQO2, NTHL1, ANP32E, PDIA3, POTEF, IFI30, PSMC2, SMAP2, PNO1, ARPC2, SELENBP1, CFAP298, CCNI, HLTF, NECAB3, PDHA1, SRMS, S100A4, PDCD5, YWHAG, ATP5MC3, CACYBP, ZDHHC18, AURKB,
BDH1, HNRNPC, TRIP13, PDE12, TIMM10B, EXOSC2, NDUFAF8, RAPGEFL1, BEND3, SRP9, CLDN7, BZW2, OPA3, NACC1, AHSA1, BBOX1, TMEM183A, AACS, ARMC6, MRPL20, KCTD1, PSMA1, SCO1, SPC25, KRT19,
RRP1B, POMP, MRPL50, MLXIPL, PHB1, CRCP, SARNP, UBE2C, OIP5, ZCCHC17, OSGEP, GEMIN6, KARS1, PPIL1, RFC2, KDELR2, PSMC3IP, AK2, SYNGR1, EGLN3, OGFOD1, PPAN-P2RY11, NDUFS3, AMMECR1, SRFBP1,
PLIN4, ZPR1, G3BP1, RNF114, TIMM17A, DNAAF5, SPCS2, RRS1, FAH, CIAO1, NAA15, DTL, NDUFAF5, MPC1, PADI2, DONSON, CDK2, ZNF738, AIMP2, UXT, BIN2, PIK3R3, FAM120AOS, PRPF38A, SLC50A1,
VDAC1, TIMCC, TPMT, MOGAT2, NDUFB2, C2CD2L, PTP4A2, PI3, U2AF1, QSOX1, GBP1, RBM14-RBM4, FUS, TMA16, CLIC3, CARS2, PPM1G, PSME3, GINS3, YWHAH, ILF3, GNL2, HNRNPF, WDR77, FKBP5,
BUD23, TUBB4B, MRPS17, VGLL1, TAGLN2, REXO2, RCOR2, WDR82, TCF7L1, ECD, COL14A1, RFWD3, S100A8, HELLS, SLC6A14, SNRPG, MRTO4, GCHFR, NASP, H2AX, FBXO45, TRMT6, MTCL1, EMC9, RPL26L1,
NHERF2, AK6, IDH3G, ING5, EIF4E, STC1, MAGOHB, NOP16, MAK16, PEX26, ASF1B, NSDHL, ATP6V0A2, LDHA, ASF1A, UBP1, CT83, UQCRC1, HNRNPA2B1, FOXRED2, PA2G4

Gene list: GSE205729,GSE205731 2 V 3 TAZEMETOSTAT HUMAN
Study: GSE205729, GSE205731
